Organism: Homo sapiens
Source: Harmonizome dataset CMAP Signatures of Differentially Expressed Genes for Small Molecules
Set type: small molecule perturbation
Association: gene-small molecule associations by differential expression of gene following small molecule perturbation
Measurement: gene expression by microarray

Increased expression (99):
ZNF222 LPIN1 IL33 GGA2 STRA6 CREM TMT1A ASAP3 ANXA10 BCL2A1 SLC7A11 HSD17B2 CD24 SERPINB5 DNAH7 KCTD14 ARHGAP45 CSGALNACT1 CALB2 PTGES STC1 SLC7A5 WHRN OASL TCN1
KCNN1 CD247 CEMIP S100P PITPNC1 PPP1R3D TM4SF1 DPF3 CREBZF RBMS2 CLCN6 TNPO2 MAP3K5 ZKSCAN5 GRTP1 FLI1 TBXA2R ZFP36L1 TNFRSF25 ULK2 ERAP1 DMBT1 ACSM3 PTHLH NFATC3
ADGRL1 IL33R EFNA3 PRPH SLC17A2 SULT2B1 ORC5 MMP16 NRF1 TAOK1 SERPIND1 PDE4D GPRC5A PTP4A1 PLEKHO2 ZBTB40 NPEPL1 DUSP1 LYPD3 LGALS8 CASP8 CEP162 ATP2C2 CTH IL1R1
ITPR1 COQ7 PAIP2B DCAF11 EPAS1 SREBF2 EN1 HOXA7 GSTCD MTA2 IL11 GK TMEM231 SMOX MRM1 COL4A6 TNFRSF8 MAP7 PF4 ISG20 MYBPC3 NR4A2 CD55 FA2H

Decreased expression (100):
SPEG, ADORA2B, AAAS, CDON, TLR2, RELB, TRAPPC2, ZXDC, CUL9, SCAMP5, PPP1R9A, NUAK1, FSD1, PTX3, APLP1, AMIGO2, STAG3L4, BIK, CLN6, HLX, SIGLEC15, TBL1XR1, H2AC17, APPL1, CCN2,
CXADR, FJX1, CAPN15, HYAL3, PRR16, NXPH4, MBTPS2, RNF2, CCNT1, RASSF8, ETAA1, HMOX1, NFKBIE, H2BC11, NINJ1, SLC35H1, TBC1D17, SLC3A1, PRSS16, MFGE8, SCML2, C8ORF60, CCNO, JADE3, NR3C2,
PLK2, CAMK1, BRWD1, CCN1, MEX3C, BCKDHA, SLC25A40, ZNF180, ADRB2, BIRC3, PRR7, C1orf159, MAP3K12, BAK1, PCSK7, TMA16, AKR1B1, PPM1H, ERF, BCORL1, BCAS3, BAG3, GJC1, KIRREL1, MINDY3,
GBX2, CHRNB1, IPPK, KRT15, CPAP, SMAD7, SMAGP, ARHGEF28, SLITRK5, NEDD9, CLEC10A, DUSP5, SCHIP1, C3orf52, SLC2A6, TM7SF2, ADAMTS3, OGFRL1, EEIG1, KLF2, NFKBIA, PARM1, FIG4, BCL9, KLF7

Gene set: salbutamol-7376
